Gene list: CPC014 HCC515 6H-s1120-10.0
Species: Homo sapiens
Database: Enrichr library LINCS L1000 Chem Pert
Set type: genes differentially expressed after treatment with a drug or compound
Resource: https://clue.io/

Up-regulated or higher (159):
AAK1, ABI2, ABI3BP, ACHE, ACKR4, ACOX3, ADCYAP1, AGL, AKAP13, ALAD, ANAPC5, ANGEL2, ANKRD36BP2, AOX1, APBA1, APMAP, APOE, ARHGAP11A, ARHGAP28, ARID1A, ARIH1, ARPP19, ATF4, ATP2B2, ATP6V0A1,
ATP8B2, BAP1, BARX1, BATF, BAZ2A, BBX, BCL7C, BIN3-IT1, BTF3P11, BTN2A2, C11orf71, C1orf116, C5, CA12, CALCRL, CALD1, CALU, CAPZA2, CASC3, CBLL1, CCDC59, CCNC, CCND2, CCT8, CDC42EP1,
CENPN, CEP104, CEP68, CEP76, CFH, CHRDL1, CLEC16A, CLTA, CLU, CNDP2, CPA2, CRAT, CRISP1, CYP2E1, DCLK1, DECR2, DHRS12, DICER1, DLGAP4, DNTTIP2, DSG2, DYSF, EDA, EI24, ELF5,
ELP4, ENSA, EPHA3, EPOR, FAH, FAM174C, FBXL12, FBXO24, FGF8, FRMPD1, FZD9, GINS3, GNB5, GOLGA2, GZMH, H2BC4, HES1, HIGD1B, HIGD2A, HSP90B1, HSPA1L, HSPH1, HUS1, IGHM, INKA2,
IRS4, ISOC1, ITGA4, KBTBD11, KERA, KIF17, LDLRAP1, MAB21L1, MAP2K2, MARS1, MEIS3P1, MELK, MTMR7, NAXD, NBR1, NCR3, NOX4, NPM1, NQO2, NR0B1, NR0B2, NRG1, NUP85, ODR4, P4HA2,
PDIA5, PLCE1, PLPBP, PNP, POGLUT2, PPP3R1, PRCP, PRPF4, PTGES, PTPRC, RAD50, RAI14, RASL12, SHTN1, SMG7-AS1, SORBS3, SPDEF, STX1A, TAF1A, TAF4, TAF7L, TAX1BP1, TEDC2, TGFB2, TJP1,
TLCD3A, TLL2, TRIM13, XK, ZKSCAN5, ZNF586, ZNF821, ZNF862, ZNF91

Down-regulated or lower (128):
ERAP2, LINC01565, ZNF232, CD6, ARHGAP26, EPS8, HOXD10, CCL5, ABHD17A, CAPN6, HRH3, CLDN7, DTX3, DOCK6, LRRC15, ATXN1, GATA3, EIF3M, CASP3, AQP1, TP53BP1, AK2, ZNF318, FEV, BCKDK,
XBP1, GNPDA1, FKBP4, CRYGC, NIPSNAP1, CNOT7, CPM, ARHGAP33, CD47, ERLIN1, CADM4, CLPP, HLA-DRA, CHD7, DMAC2L, PNLIPRP1, CACNA1I, CCDC40, PCM1, NPBWR2, STK25, SGF29, CLEC7A, BRD3, IPO9,
PTPRK, PRR15L, CASP10, CEP97, AKR1C1, MISP, CENPM, SH3BP5, ATG3, EIF5A, ASIC2, ARHGAP15, INTS15, ARHGAP32, ITGB3, CTSD, ANK2, EMC7, DUSP1, EHMT1, CDH4, FASTKD2, HBB, RECK, CD82,
CACNB1, FAM149B1, CDK5RAP3, LPGAT1, AURKA, FANCI, FAM153A, GATA1, HCN2, CCDC33, GARRE1, DIDO1, DAXX, ACOT7, ERAP1, CCL19, FDFT1, HFE, PHKB, RAE1, CDX1, CLN5, MTCL1, ABCC8, FPGT,
F11R, GPAA1, ELF5, ALMS1, CDHR1, JMJD6, ASMT, AP3D1, PMP22, PIGH, NELFB, ADM, ELAVL1, ATP2B1, ARIH2, CISD1, EPHB1, RAC2, AKTIP, ICAM1, PDE4DIP, AKR7A3, NR1H2, BAHCC1, ALX3,
BCR, FAM50A, LDB3
